Organism: Homo sapiens
Source: Harmonizome dataset NIBR DRUG-seq U2OS MoA Box Gene Expression Profiles
Set type: drug perturbation
Association: gene-drug perturbation associations by differential expression of gene following drug perturbation
Measurement: gene expression by RNA-seq

Increased expression (2):
- CLPTM1L (CLPTM1 like)
- RPS18 (ribosomal protein S18)

Decreased expression (6):
CRYAB, SUGCT, GSKIP, NPPB, QSOX2, DCBLD2

Gene list: CB-11-GB40_0.1uM
Dose=0.1uM, Smarca2-IN-6, ATPase SMARCA2, SMARCA4 Inhibitor targeting SMARCA2, SMARCA4 (Novartis, 145992229)
Link: https://pubchem.ncbi.nlm.nih.gov/compound/145992229
